Gene set: BRD-A64290322_-666_A375_6.0_h_10.0_um
Species: Homo sapiens
Database: Harmonizome dataset LINCS L1000 CMAP Signatures of Differentially Expressed Genes for Small Molecules
Set type: small molecule perturbation
Association: gene-small molecule associations by differential expression of gene following small molecule perturbation
Measurement: gene expression by L1000 assay

Increased expression (61):
1060P11.3, ADAMTS1, AOPEP, ARHGEF2, ASNS, ASS1, ATF3, BHLHE41, BTG2, CASP1, CCND2, CDKN1A, CHAC1, DDIT3, DDIT4, DNAJB9, DUSP14, ECM1, EGR1, EGR2, EGR3, FAS, FCGBP, FHL2, GADD45A,
GDF15, GEM, GLRX, GREM1, HERPUD1, HMOX1, HSPA13, IER3, IFRD1, JUN, KIAA0753, LARP6, MDM2, MIS12, MME, NIBAN1, NR4A1, NR4A2, OLFM4, P4HB, PDIA4, PHLDA3, PMAIP1, PSAP, PSAT1,
SEL1L3, SESN1, SLC27A3, SNHG32, TNFRSF10B, TRIM22, UGDH, WARS1, XBP1, XIST, YBX3

Decreased expression (45):
- TOP2A (DNA topoisomerase II alpha)
- BIRC5 (baculoviral IAP repeat containing 5)
- KIF20A (kinesin family member 20A)
- KIF4A (kinesin family member 4A)
- MKI67 (marker of proliferation Ki-67)
- TCF4 (transcription factor 4)
- CD24 (CD24 molecule)
- MARCKSL1 (MARCKS like 1)
- TACC3 (transforming acidic coiled-coil containing protein 3)
- DLGAP5 (DLG associated protein 5)
- UBE2C (ubiquitin conjugating enzyme E2 C)
- TM4SF1 (transmembrane 4 L six family member 1)
- ALB (albumin)
- ADD3 (adducin 3)
- ID1 (inhibitor of DNA binding 1)
- IGF2BP3 (insulin like growth factor 2 mRNA binding protein 3)
- CCNA2 (cyclin A2)
- PBK (PDZ binding kinase)
- ASPM (assembly factor for spindle microtubules)
- CDK1 (cyclin dependent kinase 1)
- CCNF (cyclin F)
- SPC25 (SPC25 component of NDC80 kinetochore complex)
- HMMR (hyaluronan mediated motility receptor)
- KIF14 (kinesin family member 14)
- TPX2 (TPX2 microtubule nucleation factor)
- KRT23 (keratin 23)
- HOPX (HOP homeobox)
- ALDH1A1 (aldehyde dehydrogenase 1 family member A1)
- PTTG1 (PTTG1 regulator of sister chromatid separation, securin)
- AURKA (aurora kinase A)
- CDCA3 (cell division cycle associated 3)
- KIF23 (kinesin family member 23)
- CENPA (centromere protein A)
- TTK (TTK protein kinase)
- KPNA2 (karyopherin subunit alpha 2)
- CENPF (centromere protein F)
- BUB1 (BUB1 mitotic checkpoint serine/threonine kinase)
- SRI (sorcin)
- KIF2C (kinesin family member 2C)
- GTSE1 (G2 and S-phase expressed 1)
- CXCL1 (C-X-C motif chemokine ligand 1)
- PLK1 (polo like kinase 1)
- GPSM2 (G protein signaling modulator 2)
- SORBS2 (sorbin and SH3 domain containing 2)
- RBP1 (retinol binding protein 1)
